# BRD-K92428153_-666_MCF7_6.0_h_10.0_um

Organism: Homo sapiens
Source: Harmonizome dataset LINCS L1000 CMAP Signatures of Differentially Expressed Genes for Small Molecules
Set type: small molecule perturbation
Association: gene-small molecule associations by differential expression of gene following small molecule perturbation
Measurement: gene expression by L1000 assay

Increased expression (11):
TXNIP, 1060P11.3, DDX3Y, NEU1, MICB, ANXA4, RPS4Y1, UBQLN2, PHLDA2, CD58, EIF1AY

Decreased expression (23):
PRKAR2B, POSTN, NRIP1, MTUS1, PEG10, CX3CR1, GBP1, RGS1, TNS3, CXCL9, GJA1, CILP, PLS3, MYC, CCND1, CEACAM1, LAMA4, LPL, DDX21, XBP1, HES1, NID1, PEG3
